Markers Of Lateral Parabrachial Nucleus In Pontine Tegmentum PMID22996553
Homo sapiens, Enrichr library HDSigDB Human 2021

Study: PMID:22996553
Set type: gene signatures collected for Huntington's disease research
Resource: https://www.hdinhd.org/

Genes (90):
- ADCYAP1 (adenylate cyclase activating polypeptide 1)
- AIRE (autoimmune regulator)
- AREG (amphiregulin)
- ATG9B (autophagy related 9B)
- BAIAP3 (BAI1 associated protein 3)
- BDNF (brain derived neurotrophic factor)
- C1QL3 (complement C1q like 3)
- C5AR1 (complement C5a receptor 1)
- CALCR (calcitonin receptor)
- CAMK2D (calcium/calmodulin dependent protein kinase II delta)
- CBLN1 (cerebellin 1 precursor)
- CCNO (cyclin O)
- CD36 (CD36 molecule (CD36 blood group))
- CDCP1 (CUB domain containing protein 1)
- CFAP144 (cilia and flagella associated protein 144)
- CFAP144P1 (CFAP144 pseudogene 1)
- CFAP47 (cilia and flagella associated protein 47)
- COCH (cochlin)
- CORT (cortistatin)
- CRYGD (crystallin gamma D)
- CRYM (crystallin mu)
- DIAPH2 (diaphanous related formin 2)
- DKK2 (dickkopf Wnt signaling pathway inhibitor 2)
- DRD1 (dopamine receptor D1)
- EGR2 (early growth response 2)
- ENO3 (enolase 3)
- EPCAM (epithelial cell adhesion molecule)
- FAT4 (FAT atypical cadherin 4)
- FGL1 (fibrinogen like 1)
- FOXP2 (forkhead box P2)
- FZD7 (frizzled class receptor 7)
- GALR1 (galanin receptor 1)
- HTR2C (5-hydroxytryptamine receptor 2C)
- IL13RA2 (interleukin 13 receptor subunit alpha 2)
- KCNA5 (potassium voltage-gated channel subfamily A member 5)
- LAIR1 (leukocyte associated immunoglobulin like receptor 1)
- LAIR2 (leukocyte associated immunoglobulin like receptor 2)
- LCORL (ligand dependent nuclear receptor corepressor like)
- LHX2 (LIM homeobox 2)
- LHX9 (LIM homeobox 9)
- MSX2 (msh homeobox 2)
- NELL2 (neural EGFL like 2)
- NGB (neuroglobin)
- NOL4 (nucleolar protein 4)
- NPFFR2 (neuropeptide FF receptor 2)
- NPS (neuropeptide S)
- NR4A2 (nuclear receptor subfamily 4 group A member 2)
- NRGN (neurogranin)
- OPRM1 (opioid receptor mu 1)
- PBX3 (PBX homeobox 3)
- PCSK1 (proprotein convertase subtilisin/kexin type 1)
- PDYN (prodynorphin)
- PNCK (pregnancy up-regulated nonubiquitous CaM kinase)
- POU4F1 (POU class 4 homeobox 1)
- PRL (prolactin)
- PRLR (prolactin receptor)
- PTGER3 (prostaglandin E receptor 3)
- PTGER4 (prostaglandin E receptor 4)
- PTTG1 (PTTG1 regulator of sister chromatid separation, securin)
- PTTG2 (pituitary tumor-transforming 2)
- PTTG3P (pituitary tumor-transforming 3, pseudogene)
- RADX (RPA1 related single stranded DNA binding protein, X-linked)
- RARB (retinoic acid receptor beta)
- RBM24 (RNA binding motif protein 24)
- RD3 (RD3 regulator of GUCY2D)
- RPRM (reprimo, TP53 dependent G2 arrest mediator homolog)
- RPRML (reprimo like)
- RSPH9 (radial spoke head component 9)
- RTP1 (receptor transporter protein 1)
- RXFP2 (relaxin family peptide receptor 2)
- SCML4 (Scm polycomb group protein like 4)
- SERPINA3 (serpin family A member 3)
- SGCG (sarcoglycan gamma)
- SHISAL2A (shisa like 2A)
- SOSTDC1 (sclerostin domain containing 1)
- SPRR2A (small proline rich protein 2A)
- SPRR2B (small proline rich protein 2B)
- SPRR2D (small proline rich protein 2D)
- SPRR2E (small proline rich protein 2E)
- SPRR2F (small proline rich protein 2F)
- SPRR2G (small proline rich protein 2G)
- SYT6 (synaptotagmin 6)
- TC2N (tandem C2 domains, nuclear)
- TEX9 (testis expressed 9)
- TGIF1 (TGFB induced factor homeobox 1)
- TMEM163 (transmembrane protein 163)
- TRHR (thyrotropin releasing hormone receptor)
- TTC29 (tetratricopeptide repeat domain 29)
- UNC5D (unc-5 netrin receptor D)
- WFDC2 (WAP four-disulfide core domain 2)
